Organism: Homo sapiens
Source: Enrichr library RNAseq Automatic GEO Signatures Human
Set type: genes differentially expressed between conditions of a GEO RNA-seq study

Up-regulated or higher (250):
FERMT1, PKP1, IL33R, PLEKHG3, SPRR2F, P3H2, ATG9B, DBN1, RP11-295K3.1, BMS1P3, DSG1, CRACD, EDIL3, PPP1R14C, DUS4L, ALOX12B, AHNAK, COL6A6, ZNF846, SPINK6, MYH16, PPP2R2C, TCERG1, TPRG1, DAPK2,
HYAL4, GABRQ, ATP5F1B, ECM1, RNF222, TMEM37, MYL11, IL17D, MTFMT, PSPC1, HLCS, RIPPLY3, PCDHGA6, ELOVL4, HSPA4L, ETFDH, ZNF326, POU2AF3, RIPK4, HRNR, LRRFIP2, RP13-726E6.2, ZNF503, KLK6, P2RY1,
DSC3, CACHD1, DAAM1, NLN, ATRN, FLG2, TMC1, RBP1, C14orf132, OLFML2A, ARHGAP10, DUOXA1, EIF4H, PCDHB14, ZNF300, AFDN, CTSV, ANKRD6, CS, PCDHGA1, SLC26A9, RBM3, IDH3B, DCTN2, PLA2G4B,
RPS6KA3, PUS7, CNFN, ZNG1C, PDCD6, ANKRD36B, CTPS1, RPTN, OTUD7A, ADGRF2P, VANGL1, GUCY2C, ITGB6, DENND2C, PPP4R4, MTCL1, FGFR3, DKK4, GJB6, EFNB1, CYP2C18, DSG3, PCDHGA2, RP11-240B13.2, NHSL1,
SH3RF2, CTC-518B2.8, INKA1, SPRR1A, ADGRF4, PCDHB15, COL21A1, SLC25A16, S100A3, WFDC5, SLURP1, PLAAT1, WDFY2, DMAC2L, PCDHGA5, CALML3, SDC1, CYP7B1, ZNF365, KRT6C, SACK1C, IVL, ABLIM2, ABTB3, EXOSC7,
CALML5, PCDHB10, SDHA, REV1, FLG, ALOX12, ITGA6, SPRR2G, CLCN1, PITRM1, ANXA7, LRP8, KRT16, CLDN17, NDUFA10, GPSM2, RP11-382A20.3, TIAM1, HEPHL1, PRSS3, RP11-480I12.9, CNTN1, ANO1, BMP7, HES2,
DMKN, SLC35G1, STEAP3, RP11-96C23.11, GRIP1, KLK5, HMGN5, PCDHGB4, SPRR2E, ADAD2, KCTD18, IL36A, C6orf132, S1PR5, RBM20, DIO2, SDR9C7, C10orf55, TREX2, IFITM10, KDM1A, SVIL2P, KRTDAP, GPRC5D, RP11-486B10.4,
REN, MYZAP, DTD1, MCC, PAPLN, CYP3A5, QARS, LRRFIP1, PCDHB9, TGM5, HYCC1, TMEM79, PARD6G, RAET1G, LCE3D, IL36RN, NDRG4, ACADSB, DLX3, RP1L1, TUBA5P, ARHGEF4, CRCT1, HADHA, ENDOU,
RASAL2, MARCHF3, SLC25A5, PRMT3, AFG3L2, CTD-2311M21.2, PPP4R1, TMPRSS11BNL, PLA2G4E, OVGP1, GSDME, BNC1, NSG1, BEGAIN, TNNI1, GFOD2, MEMO1, RHBDL2, TMPRSS11F, TMEM158, PLA2G2F, TUBB6, MAMLD1, NIPAL1, SBSN,
CSMD1, KLF8, LCE3E, TBX18, SLC20A2, CACNB4, FOXN1, LY6K, NRG1, BNIPL, GEN1, MREG, MAML3, ALDH7A1, SLC9A4, AHNAK2, S100A7A, CAV2, SLC10A6, CCDC9B, XG, ACO1, TULP1, SPRR2B, IRX2

Down-regulated or lower (250):
ABCD1, ABI3, ACP2, ACSL3, ACTMAP, ADM2, AIDA, AIM2, AIP, ANXA5, APOL3, APOL6, ARMCX2, ARMCX3, ARMCX6, ATP10A, B2M, B4GALNT3, BATF2, BCL2L14, BIRC3, BST2, BTN3A1, BTN3A3, C1GALT1,
C1QA, C1QB, C1QC, C1S, C2, C3, C4A, C6orf62, CALHM6, CALU, CASP1, CCDC68, CCNI2, CCR5, CCSER1, CD163, CD38, CD55, CDK18, CDK5RAP2, CDR2, CFB, CGGBP1, CHMP5, CMPK2,
CPED1, CREB3L4, CRELD1, CXCL10, CXCR2P1, CYP2J2, DDX60, DDX60L, DEGS1, DENND1A, DHX58, DISC1, DNAJB9, DNAJC1, DRAM1, DTX3L, EIF2AK2, EPCAM, EPSTI1, ERLEC1, FBXO6, FKBP11, FOXA3, FUT6, FYN,
GBP1P1, GFPT1, GGCX, GIMAP2, GIMAP8, GOLM1, GOLT1B, GPT2, GRINA, GSDMB, GSDMD, H2AC18, H2AC6, H2BC5, H2BC6, HAVCR2, HERC5, HERC6, HLA-A, HLA-B, HLA-C, HLA-E, HLA-F, HLA-G, HPS5,
HS1BP3, HSH2D, IDO1, IFI27, IFI30, IFI35, IFI44, IFI44L, IFI6, IFIH1, IFIT1, IFIT2, IFIT3, IFIT5, IFITM1, IFITM3, IL12B, IL15RA, IRF3, IRF7, ISG15, ISG20, KCTD14, KDELR2, LAG3,
LAMP3, LAP3, LGALS17A, LGALS3BP, LGALS9, LOX, LY6E, MCFD2, MDK, MIA2, MLKL, MOV10, MR1, MS4A4A, MS4A6A, MSL3, MT2A, MTHFD2, MUC13, MX1, MX2, NCDN, NECAP1, NMI, NT5C3A,
NUB1, OAS2, OAS3, OASL, OPTN, PARP10, PARP14, PARP9, PCMTD1, PDE4DIP, PDGFRL, PDIA3, PDIA6, PHF1, PHF11, PKDCC, PLEK2, PLEKHF2, PLSCR1, PML, PNKD, PPM1K, PRPS2, PSMB8, PSMB9,
PSME1, PSME2, PTP4A1, RARRES1, RBCK1, RBMXL1, RGL1, RIC8B, RIGI, RMC1, RNF114, RSAD2, RTP4, S1PR2, SAMD9L, SCARB2, SDSL, SEC22B, SEC24A, SECTM1, SEMA4F, SERPING1, SERPINI1, SGF29, SH3KBP1,
SHFL, SIGLEC1, SIGLEC16, SLC15A3, SLC1A5, SLC30A7, SLC4A4, SLC7A7, SMARCD3, SP100, SP110, SP140, SPOP, STAT1, STAT2, STK3, STOM, TAP1, TERF1, TFEC, TGFB3, TGM2, TLR7, TM7SF3, TMEM140,
TMEM150B, TMEM229B, TMEM263, TMEM39A, TMEM62, TMEM92, TNFRSF14, TNFSF10, TOR1B, TRIB3, TRIM21, TRIM22, TRIM69, TTC38, TTC9C, TYMP, UBA7, UBE2L6, USP18, UTP14C, VMO1, VNN3P, WARS1, XAF1, XBP1

Gene set: Acute Viral Bronchiolitis Nms GSE113209 1
Study: GSE113209
